Set: AZD2858_NCI-H1573
Species: Homo sapiens
Database: Harmonizome dataset Tahoe Therapeutics Tahoe 100M Perturbation Atlas
Description: AZD2858 perturbation in NCI-H1573 cell line (Tahoe Therapeutics)
Set type: drug perturbation
Association: gene-drug perturbation associations by differential expression of gene following drug perturbation
Measurement: gene expression by RNA-seq

Increased expression (100):
EGFR, GAPDH, MCL1, SEMA3C, SLTM, THSD4, GPRC5A, ERRFI1, PITPNC1, HSP90AA1, PHLDA1, LOC112694756, LAMC2, KCNMA1, CEMIP, NFKB1, LDHA, PLEC, FNDC3B, AKAP13, CXCL8, MYO1E, FAM13A, AKAP12, DOCK5,
SMAD3, ITGB1, LMO7, UBA6, GRAMD1B, HSP90AB1, MSN, PCBP2, HSP90B1, APLP2, IGFBP5, ATP11A, RPL3, AGAP1, SHANK2, ELL2, PDE4D, ENO1, BCAR3, PDLIM5, ATP2B1, ANKRD11, TSC22D2, GRB10, PKM,
CES1, TNFAIP8, IGFBP3, ARIH1, YWHAZ, CSNK1A1, IMMP2L, SLCO4A1, PTK2, ETS1, CEACAM6, MYOF, GSK3B, ASPH, EFNA5, GBE1, MAP4K4, CTNNA1, AREG, LANCL2, DTNA, ADAM9, HIVEP2, STC1, MYO1B,
P4HB, RCOR1, VEGFC, PDIA3, ITGA2, RNF213, FTH1, PM20D1, MACF1, SLK, TPM4, SAMD4A, HSPA8, EIF2AK2, KMT2E, SIK3, ERO1A, EGR1, DIAPH1, CYP24A1, TRIP12, UBC, EXT1, CDCP1, SCEL

Decreased expression (100):
TPT1, TMSB10, HSPA5, RPS3, MT2A, H1-0, PTMA, ANKRD10, LRP1B, SEMA4B, RPS24, PTGS2, FTL, RICTOR, PPFIA1, RPL35A, KDM3A, RPS25, RPS8, RPL37A, SLC38A1, CAV1, ARL6IP1, ANKHD1, OGA,
EIF1, CANX, CAMTA1, PABPC1, RAB1A, AKR1C1, LAMB3, ABLIM1, GM2A, ARFGEF2, PGK1, RPL31, IER3, TAF1D, MYL12A, HNRNPH1, SCD, HBP1, RPL34, SLC25A5, RPS27A, ASH1L, RPS29, SLC7A11, ZBTB20,
NDE1, DNAJC3, RPL19, S100A11, PNISR, RPLP2, RAD21, B2M, HNRNPU, CCNI, MXI1, DDX17, RPLP1, TKT, RBM39, SEC31A, RPL9, MKI67, ARHGAP5, PJA2, CSTB, RPL4, LRCH3, ABCC1, MARF1,
RNF169, RPS16, HLA-B, HDLBP, RPS21, RPL26, PPP6R3, TAS2R14, FAM177A1, SLC9D1, RPL11, ANKLE2, RSL1D1, DENND4A, KLRD1, ARF1, RPL13A, SMG1, XRRA1, SPTSSA, SF3B2, SMIM14, SQSTM1, FBXO34, KPNB1
